OKADAIC ACID
Mus musculus, PTMsigDB

Category: sites that change under a treatment, curated by PhosphoSitePlus

Proteins with sites that go up (11):
- P68433: S10 up
- Gria1 (glutamate receptor, ionotropic, AMPA1 (alpha 1)): T858 up; PMID 17689977, 25964356
- Bad (BCL2-associated agonist of cell death): S112 up; S136 up; PMID 12944463, 15901741
- Mapk3 (mitogen-activated protein kinase 3): T203 up; Y205 up; PMID 10867029, 17097564
- Mapk1 (mitogen-activated protein kinase 1): T183 up; Y185 up; PMID 10867029, 17097564
- Pea15a (proliferation and apoptosis adaptor protein 15A): S116 up
- Abl1 (Abl proto-oncogene 1, non-receptor tyrosine kinase): T547 up; PMID 2183353, 15632178
- Mapk14 (mitogen-activated protein kinase 14): T180 up; Y182 up; PMID 17097564, 10867029
- Marcks (myristoylated alanine rich protein kinase C substrate): S163 up; PMID 20211725, 18779572
- Akt1 (Akt serine/threonine kinase 1): S473 up; T308 up; PMID 16051150, 15722337, 16338928, 11563975, 17097564
- Ppp1r1b (protein phosphatase 1, regulatory inhibitor subunit 1B): T34 up; T75 up; PMID 15657149, 18496528, 12181566, 15728359, 11050161
